Gene set: PCCA
Species: Homo sapiens
Database: Harmonizome dataset LINCS L1000 CMAP CRISPR Knockout Consensus Signatures
Description: propionyl CoA carboxylase, alpha polypeptide. The protein encoded by this gene is the alpha subunit of the heterodimeric mitochondrial enzyme Propionyl-CoA carboxylase. PCCA encodes the biotin-binding region of this enzyme. Mutations in either PCCA or PCCB (encoding the beta subunit) lead to an enzyme deficiency resulting in propionic acidemia. Multiple transcript variants encoding different isoforms have been found for this gene.[provided by RefSeq, May 2010] (NCBI Entrez Gene Database, 5095)
Link: https://ncbi.nlm.nih.gov/gene/5095
Set type: gene perturbation
Association: gene-gene associations by differential expression of gene A following perturbation of gene B
Measurement: gene expression by L1000 assay

Increased expression (250):
CHP1 FIS1 IGFBP2 E2F2 MAP7 GRIA2 ALDH1A1 MBL2 TDO2 ZEB1 BCHE SLC26A2 SFRP1 SLIT2 CXCL8 RHOBTB3 PRAME ELOVL5 GNA11 RNASE1 DST CDK5R1 KLK11 HSPA2 IL13RA2
VSIG4 CD163 BTG1 RB1 BAG2 CPM ACSL1 ASPN MX1 IL1R1 PLA1A LRIG1 SEMA3C PTGS2 SYNE1 NFAT5 TMEM158 NUPR1 IFI6 ADGRF5 TGM2 PDZRN3 AZGP1 HSPA1A LAMA4
NCAM1 SUSD6 TWF1 CFH AEBP1 CDK17 IRS2 SMTN REV3L SCGB1A1 TSPYL5 TNFAIP3 PIK3R1 GPX2 ZIC1 SPON2 SFRP4 SPRY2 UGT2B4 NID2 RNF144A PCDH9 CLGN KLK10 MACF1
TSC22D2 ROBO1 PHACTR1 CES1 AREG F12 EHHADH MAGED1 ROPN1B CRP SLC46A3 PLCL2 AK1 IFIT1 PFN2 ADH1B CXCL6 PRR7 TOP2B NAV3 WWC3 NIBAN1 GSK3B MGP GULP1
MFAP2 XPNPEP1 FGB EFNB2 IGF1 ZBTB38 EFNA1 RRAGD EDNRA STEAP1 SNTB1 SPAG6 TCF4 MT1M RGS3 CBX6 ABHD2 WSB2 GPR137B SORBS1 FMO3 KCND3 CXCL1 DCN SMAD2
MAPKAPK5 PCBP4 AGO3 PCDH17 UBE2S PTPRD ICA1 EPB41L3 PLA2G2A BBX KDM5A ARHGEF12 TMEM255A PFKM ABCA8 GSN HERC6 UBL3 CXCL5 WDTC1 STK26 ZNF91 SYNM PDGFRL RABGAP1L
DNAJC3 AUTS2 FGA MEOX2 PPP2R5E ISG15 LUM TMPRSS2 MS4A4A UGDH GADD45G MICAL2 LGALS8 DOCK9 GDF15 EPHB3 FXYD6 UBE2L6 MFAP5 ZBTB18 HP PDE10A MYH11 IGFBP4 REPIN1
EIF5A WWTR1 TMX4 KLHL24 TGFBRAP1 GBA1LP ECPAS SLC43A3 RAI14 CD55 CNN1 DCX DCT COL10A1 PBK PENK OSR2 SPOCK1 IGFBP1 LMNA KTN1 NBPF10 CCNO CFHR2 DOCK4
GUCY1A1 ITGA5 MPPED2 GPATCH8 MYO5A PNMA8A KLHDC10 FILIP1L MAP3K8 NCALD STX4 TRIO APOC3 ZC3H11A LIMCH1 PDGFRA MMP3 SCARB2 SCARB1 CFTR BEX3 TCIM ATP2B1 SOX11 KBTBD2
ME1 TACC2 FGL1 SVIL AP1S1 MARCHF3 SERPINA3 CLIC5 PLXDC1 CELF2 ISLR FAM30A TCF12 XYLT1 SMURF2 GNG12 ZBTB10 GPM6B APOD IL6 GPR161 SDC3 DCHS1 EGFL6 TAC1

Decreased expression (250):
S100A8, SIRT3, CSTA, LTF, AQP3, GJA1, ADM, LYZ, BBOX1, CA2, CHST15, NHERF1, ID3, PCNA, SCGB1D2, S100A7, SCGB2A2, S100A9, KRT7, CLDN10, MARCKSL1, CXCL14, HS2ST1, TPM4, H2AC6,
TACSTD2, KCNJ16, S100P, SERPINA1, KYNU, NQO2, LGALS2, DKK1, BEX1, SERPINB2, ABCC3, CAMK2N1, THY1, PLPBP, BAMBI, TLCD3A, FABP7, RPS4Y1, PITX1, PDZK1IP1, FGFR3, SPINK5, CRIP1, JPT1, PGAM1,
CITED2, PPP1R3C, IGFBP5, DHRS2, SNAP25, CEACAM6, GALNT6, KCNJ15, S100A14, CEMIP, TOX, MDFIC, MGAM, TIMP3, FHL1, PGD, KRT17, TCTN1, APEX1, ASH2L, CEACAM5, DNAJC15, SLC1A1, SNX5, ENO1,
ARNT2, PRKCQ, H1-10, FST, RAB25, SH3YL1, ACAA2, GPRC5A, KCTD12, S100A10, CTSH, KRT8, EZR, HK2, CHMP4A, SET, KRT19, LMO2, GMDS, TNFAIP8, XPO7, DIAPH1, CXCL12, CSRP2, SLC5A6,
ASS1, H2BC5, CAV1, RAB4A, NQO1, KLF5, CXADR, DHDDS, TMEM230, IL17RB, ACP6, HOPX, TCEA1, SNRPB, OGFOD1, JCHAIN, SKIC8, G0S2, ATP5PD, PCTP, PADI2, CRISP3, DLD, ACADM, NDRG1,
GDI2, BANK1, EPCAM, LSM1, C1QBP, IL10RB, TNNT1, STOML2, PSME1, LY6D, L1TD1, MT2A, PLIN2, ITGAE, DMTF1, ADI1, BHLHE41, COG7, CDH6, COQ9, CCNA2, SERPINE2, MAT2B, SPINT2, RNASET2,
CETN2, IL1RN, MZB1, HPRT1, CX3CR1, TFF1, TALDO1, PI3, MRPL19, CXCL9, LDB2, PPID, FXYD3, TAGLN, SERPINB5, PCLAF, PANK2, PDZK1, ID4, NANOG, RHOB, GSTM3, STOM, DNAJA3, TRAM1,
CASP10, GUCY2C, DZANK1, KRT13, CRCT1, SH3GLB1, IL2RG, KRT6A, SLC17A3, CAMP, PUDP, TPI1, INAVA, MT1H, ABHD4, CNN2, GNAO1, SOX9, YTHDF1, WASHC4, FOS, EGLN3, KRT15, GRHPR, PAPSS1,
DPYSL2, CPE, SERPINB1, PNMA2, DAXX, AAMDC, RER1, ID1, GATM, SLC6A8, SCNN1A, FGFR2, SMAD6, CA9, RNF128, EVI2A, SLC25A6, SMYD3, GOT2, PAK1, IMPA2, KRT6B, ERLIN2, PGK1, ANXA3,
LYPD3, NARS2, CD200, FERMT1, DNAJC12, ZBED2, TMT1A, DHRS3, ZNF185, TSPAN13, SALL1, RBM47, NUDT21, HILPDA, TMEM45A, SDHD, CRNKL1, EIF3I, FBXO2, MRS2, RMND1, SLC2A3, GNAQ, MUC5B, CPB1
